# CRCGN016_MCF10A.TP53.M_24H:C24

Organism: Homo sapiens
Source: Harmonizome dataset Carcinogenome Chemical Perturbation Carcinogenicity Signatures
Set type: small molecule perturbation
Association: gene-small molecule perturbation associations by differential expression of gene following small molecule perturbation
Measurement: gene expression by L1000 assay

vorinostat 1.11 um perturbation at 24 h in MCF10A.TP53.M (Carcinogenome)

Increased expression (681):
POLD4 PRCP PRAF2 VAT1 S100A4 GAA STXBP1 TMEM50A WFS1 UBE2L6 DNAJB2 ALDOC BNIP3L DYRK3 NIT1 SYNGR3 FYN NUCB2 SERPINE1 P4HA2 NIPSNAP1 AGR2 CEMIP2 NME7 DNAJB1
GNAI2 PLA2G15 PTPN1 DRAP1 GABARAPL2 PLCB3 ATP1B1 ZNF586 CADM1 GLRX CNRIP1 EPN2 HCFC1R1 PSME1 MLLT11 DHRS2 CREG1 FGFR4 FOXO4 ST3GAL5 SFXN3 MINDY1 MOSPD3 TRAK2 SNAP25
CHIC2 DHRS7 SGCE HDAC5 DECR1 DYNLT3 RTN3 DHRS1 SKIC2 SERTAD3 CDPF1 STUB1 PEG10 HIF1A DUSP4 IFT52 FHL2 MAN2B1 SLC2A6 TBCB WBP1L RRAS ARHGEF3 OXSR1 CCL20
TMEM59 NDRG3 CAMK2N1 DUSP14 BLVRA TXNRD1 KIF3C RAB31 HS1BP3 METRN FAM114A1 ANO10 CALCOCO1 KIF3B RBKS PCYOX1L ATP6AP2 RAB8B TMEM184B HSD17B10 GRN SERPINB6 CLDND1 COL21A1 ABHD6
GSTA4 ZNHIT1 MBD5 PRSS23 DOCK1 SPAG16 PDE6D TCTN1 INPP4B APBB1 IGF2R SGCB OCEL1 SMIM29 CCDC85B FGD1 WASHC5 KIAA0930 GDI1 FIG4 RABAC1 NECAB3 PLA1A RTL8C MMD
BCL10 TM4SF20 CDKN1C ZMAT5 ALDH3A2 GPC3 IFI6 SDC3 ZC4H2 MAPK3 TBPL1 DKK3 INTS3 ELOB TUBB2B PIEZO2 CBR1 SSBP2 RALA CDK19 RAB5B FAT1 SARAF TUBB4A CCDC6
NISCH AGTPBP1 CRYZ CLTC BOLA2B SATB1 ELOVL4 SLC67A1 OTUB2 HEBP1 PPP4C EPHB2 CHMP2A CHMP1B WIF1 DUSP10 PBXIP1 PPP2R5B DHX40 CSTPP1 EIF3L TWF2 ASAP3 TTLL1 STX8
DNAJC12 ARID5B MYH9 LCMT1 GM2A KIFAP3 RAP1GAP ABCG1 MMP24OS PIK3C2B HMG20B BACE2 SIPA1 JARID2 WDR47 ANXA5 SEMA3B ABLIM3 TCIM NXPE3 PM20D1 TIPARP FAXDC2 ATP1B3 MARK4
PRSS3 TMEM134 TM7SF2 PDCD4 ADGRE5 DLL3 COPS8 KCTD5 MAPKAPK2 FAM131A STX5 TSG101 EVI5 ARL3 SEMA4F APPL2 TPPP3 DNAJA2 CALCOCO2 NECAP2 RAP2A NPY1R RNF11 FAH TRIB1
HAL EFNB2 ELL2 SVEP1 BBLN MAPK7 MUC13 SHC1 PSENEN DDR1 EGR3 GNPAT WHRN FIBP BCORL1 AGBL5 DSTN BABAM2 GRINA CDIPT F3 WDTC1 WDR26 CD3D IST1
RNF103 PROS1 LEPROTL1 TIMP2 WIPI1 HS2ST1 FOSB CYB5R3 AP3S1 MAF LTA4H GNAI1 STUM AAMDC TMPRSS15 SEMA3G UFM1 PRRG1 KIAA0040 MAP1LC3B MAP1B PORCN RPS6KC1 STN1 DFFA
TOR1AIP2 APLP1 OLFML2A AGPAT1 COG2 IGF1R YWHAZ ATOX1 IRS1 ITGAV COX6A1 AVPI1 IL1B PKNOX2 CDA CAMLG JUND MFAP1 ECI2 EYA1 GNAI3 TMEM40 IFNG MLPH SRP14
SERPINB7 LGALS1 EHD2 AHNAK2 MFGE8 VAPA KIF3A PDLIM1 RBBP9 ATP6V0B PRSS2 IGBP1 CNN3 MBNL2 TRPC1 ARHGAP29 CDR2L TSPAN31 MCOLN1 PRDX1 MVP ATOSB ASB13 TUBA4B ANKZF1
PPARG NRIP1 LANCL1 MNT SLC5A1 PMM1 CAP1 COX8A SPSB1 STX10 TBC1D16 SPANXA1 COG5 NKAIN1 CCNG2 CHORDC1 NOCT L1CAM AMZ2 GNS RAB7A EPB41L2 CUTA CDK5 CSRP1
ZNF706 VPS13B FNDC4 SNX24 HOMER2 TUBG2 DR1 ADRB2 DUSP5 MEAF6 ERCC1 GDPD5 PLD3 CD2BP2 MTMR11 SH3BGRL3 GABARAP EXTL2 SHOC2 ASMTL PYCR1 AGFG1 GPSM3 ATP7B NEDD9
CKB BTG1 SLC19A3 TCFL5 WASHC3 MGST3 COPG1 PFKFB4 ZKSCAN1 MAGED2 ELOVL5 MKNK1 FUT8 MXD4 BTG2 CDHR1 CHRNA9 DNAJC4 NDRG4 BBS7 TTLL7 ARAP1 POLG2 PTGFR SLC1A4
SIK2 ARFIP2 BLVRB VKORC1 VPS39 DMBT1 PHKB LIG4 PHF21A POPDC3 DUSP11 FBXL7 JUN ABCA7 ZNF277 SLC50A1 SLC19A2 ARPC2 CGGBP1 INSIG2 RAP1A EXT2 PIGC TSPAN15 PSEN2
GULP1 VASH1 CCDC186 GLO1 TMBIM1 STAT1 EFNB1 AHCYL1 YPEL5 BRINP2 IFT81 CLDN18 P3H1 MAP1LC3C MYH10 RB1CC1 DCTN1 SALL2 SIN3B SERF2 SERINC3 PRR14 BMPR2 RHOB ATP7A
DNAL4 MOSPD2 NACAD TMEM45A SIAH1 ZKSCAN5 NECTIN3 UBXN7 USP33 KDM5B RHOC CALCA TOX3 APH1B EID1 GTF2B FLRT2 TNFRSF21 DCTN3 DGAT1 PJA1 SECISBP2L BNIP3 TMED7 RAB26
PCDH12 EXOC2 CLDN5 GNG12 MUL1 FKBP9 CSNK1G3 GLB1L DLGAP4 IL6ST RALGAPB NR4A3 NMNAT2 ACBD4 PCMT1 EFHC1 IL36RN ZNF587 BAD ARRB2 RAB38 SLC9A1 GSTA3 BMPR1B PIGT
GUK1 RASSF2 TAF13 DOK7 TUFT1 STX2 BCAS4 REPS2 BBS1 GOLGB1 CCL21 PLEKHO2 SMPDL3A NRCAM TNFRSF1A FGG RBP1 POLR2G NQO2 NDFIP1 CORO1A CBX4 NPY5R ST13 SNX6
NDRG1 TANC2 CTSF UEVLD TSPAN13 LDLRAD4 WASF3 SNF8 KLHL9 TXNIP TES ZNF606 TMEM132A GRK5 ARHGEF6 GYG2 NBPF19 GNA13 FAM107A CTSA GNG11 CD55 ATP6V1F TRIM2 LGMN
PELO NELFE TTC17 CA14 KANSL1 TRIM23 SPSB3 RNMT GPR137B TBC1D19 TGFBR2 ZBED2 DUSP6 FCMR TMEM164 UBE2H FPGT HDAC2 STX1A IFT20 LORICRIN PROCR STMN2 SENP7 TAC4
PITPNM1 CSF1R SNRPN RNF167 ITPKC LRP10 ENO2 SNTA1 HADHA MAG NECTIN2 SEMA3C VEGFC SUCO RASL11B TRIM16 UBE2V1 CSF2 TAF11 COMMD9 WSB1 BBOF1 RALB HSF2BP VPS4B
IDS NME3 ATP2B4 VAMP3 SUMO1 ADRA2A CALU ADGRG2 MFSD1 IER3 PAPSS1 SHARPIN PPFIA3 ARL6IP5 EDIL3 FLRT3 JAG1 DYNLRB1 CETN2 PFN2 TMCC2 SLC39A6 GNAZ STX12 CIDEC
YWHAQ SLC38A6 IL22RA1 NFS1 LRRC42 MAP3K12 LAMTOR2 SSR2 DNM3 TYW2 KDM6B LYST ABCD3 MACROH2A1 CHD4 TPGS2 KRT1 SYT12 MXRA7 UBL5 UBE2W COPA LRRC49 SF3B5 IRS2
PRKCZ FANCF PALLD C1QL1 AGER PI4K2A DOK2 UBXN1 ST8SIA4 TSPAN5 PEX19 LDOC1 NDUFB7 SCAND1 ZMYM5 IER5 TNNT1 HDAC3 RNF139 RAB11FIP1 PID1 SPANXB1 SEZ6L2 PHF20L1 SNAI2
PRKCD ETS2 RAB6B SCARB1 INTS8 TOB2

Decreased expression (763):
ADI1, ATF5, CDC45, KIF20A, CCNB2, PCNA, PLK1, MSRA, UBE2C, SUV39H1, DCK, SPAG7, KIF14, KEAP1, SLC5A6, FOXM1, AURKB, NCAPH, PCBD1, POLE2, MYBL2, CD320, CCNA2, KIF15, CDCA8,
TOP2A, KIF11, NUP85, DNMT1, FANCI, TTK, KIF4A, PLP2, CLN6, CDC25A, ASCC3, TROAP, CDT1, GINS3, C1QBP, CHEK1, NCAPG2, KIF23, TUBB6, MCM5, FXN, BIRC5, NEIL3, BID, HERC6,
MCM10, SPAG5, BRCA1, DNA2, FASN, ASPM, KIF18A, LSM6, ASF1B, HJURP, DERA, POLE, CDC20, TK1, MCM3, SPC25, ERCC6L, POLA2, CEP55, KIF18B, PRC1, HMMR, LMNB1, SHCBP1, EXO1,
SLC35F2, CDK1, ERAP2, SYNE2, PARPBP, CDC6, AURKA, RAD51AP1, PARP2, EZH2, ST20-MTHFS, DDX11, USP1, CHAF1B, MCM7, TCERG1, CIAPIN1, NDC80, STMN1, DLGAP5, UBR7, PBK, OXA1L, ACOD1, MAD2L1,
YEATS4, DEPDC1, BCL7B, CCT8, TIMELESS, MAK16, NUSAP1, DONSON, FEN1, CCNB1, DBF4, NEK2, KRT14, C2CD5, BORA, PAXIP1, PFAS, RXYLT1, TACC3, FIRRM, WDHD1, SKA1, CDCA3, YKT6, AUNIP,
TIPIN, HMGB2, ANKRD10, POLD1, UPF3B, PCNT, MCM9, RFC5, MCM4, RCC1, TMEM39B, CENPA, CENPN, TMPO, TRIP13, POLK, OIP5, CHAF1A, BAZ1A, MKI67, SMNDC1, PSMB10, LRIG1, DKC1, GTPBP6,
RFC2, KIFC1, TCOF1, CDK4, CCNF, ARHGAP11A, DNAJC9, MSH2, GINS2, DHX30, E2F8, POLR1G, MDN1, RYR1, PRPF8, RAD51, CENPI, PUS1, MTHFD1, GINS1, DNAJC2, RFC3, NAT10, CTSO, CENPE,
RPIA, ZWINT, H2AX, AGMAT, FANCC, MELK, VRK1, F8A2, MORC3, HNRNPM, PAF1, DSN1, MYO19, TRMT2A, NUBP2, RACGAP1, NEMP1, FBXO5, PLK4, DDX23, DHFR, S100A8, NUDT15, KRT5, EIF5,
PABPC4, GTSE1, PILRB, THUMPD2, FZD7, TP53, BAG3, DCTD, SMPD4, AVEN, TEAD4, EXOSC8, IPO4, ACOT2, GMPPB, THOP1, SPRY2, ZC3H4, ARMC6, VBP1, KNTC1, KANSL2, HDHD3, DNM1L, SLC25A28,
LBR, AEN, PSMG1, CASP8AP2, HAUS7, ANAPC10, NSMAF, ITGAE, SNRPA1, RAD54L, DDX10, POMK, CENPC, CLPX, MCUR1, GRWD1, NOL8, SRSF4, LRRC41, CUTC, MRPS2, DDX54, RCC1L, PPRC1, SLC1A3,
NMI, TOE1, TFDP1, SPOUT1, SFMBT1, CTCF, IFRD2, PCCB, DDX56, CLUH, PLOD3, CTPS1, NUP54, NOC4L, GALNT12, TTC31, RRP9, USP21, NUP210, POLR3E, NFKB1, ECT2, REPIN1, LTF, USP18,
ECH1, POLD3, DPP3, TRAIP, GEMIN4, MPZL2, LANCL2, RBL1, MCMBP, BUB1, PRPF3, SRMS, WRAP73, COQ6, VCPKMT, PIMREG, DTL, FAM149A, PREB, RRM2, E2F1, CNTRL, WDR6, PRRG4, NSD2,
TRIM22, NUP107, SLC29A2, MRM1, NOP16, YJU2, TDP1, LUC7L2, METTL1, QTRT2, BHMT, DDB2, TAF5, SNRPA, NCAPD3, MRPL15, MIS18A, CENPS-CORT, MAPK13, MAP3K5, HELLS, CBR3, GAR1, TIMM44, SAE1,
ENOSF1, RBM23, LAMP5, NUP205, TUBGCP4, MTX2, SYK, PRPF4, AHSA1, PPFIBP2, IRAK1, WDR43, NLRP4, SLC25A2, HSPA8, NOP14, SLC20A2, HMGN2, LAMP3, FPGS, RAB33B, PMS1, HAT1, ELAC2, ARAF,
PPP3CC, BLM, SMG9, STRN4, MCM6, HROB, CAPN15, TUBGCP3, PRSS16, RFWD3, CKS1B, RBM14-RBM4, TOMM40, MRTO4, PHF2, HNRNPAB, ABCE1, SPDL1, PDF, DDX39A, PUM3, GALP, CDKN1B, MRPL46, NFKBIB,
JADE2, DSCC1, RPN1, TRMT5, MRPL39, KMT5A, SETD6, AK8, SMC4, HMGB1, ANAPC1, TYMS, AIMP2, SARS2, TOR3A, MOK, MRM3, EPCAM, CUL1, GYG1, PSMD5, KIF22, SLC25A10, PSMB8, PGM1,
TMED1, IMP4, GLOD4, HSPD1, UCHL5, SMYD5, ESRP2, ASPSCR1, PUF60, INTS14, AKAP1, PCLAF, NLE1, UBXN8, SNUPN, MYBBP1A, TARBP2, CHI3L1, CCDC59, SLC25A4, INTS7, SPRR3, ENDOG, NAE1, TEX30,
PSMD7, NIP7, FKBP11, DAZAP1, USP19, CYB561D2, RAD54B, UNG, WDR62, WWC2, CENPM, RIOX1, CDK5R1, AK6, PSRC1, TRMT11, CCDC15, PTPN3, CDC7, ZNF107, PPM1G, PMF1-BGLAP, DUSP2, TEDC2, VRK2,
HYI, RMI1, TIMCC, THG1L, SSBP1, TLK2, ZWILCH, CDKN2AIP, THEM6, EXPH5, LARP7, PEX26, ST14, SRPRA, PALB2, FANCA, NUP155, SH2D4A, CCT7, CDC25C, URGCP, LYRM2, XRCC3, SREK1, RBM19,
TGFB3, PTCD3, NAA35, CHEK2, ARMCX5, SMAGP, MLH3, PYGM, CASQ1, TPGS1, CLDN1, PCBP1, TSEN2, DACT1, LAGE3, PWP2, NUP62, CFAP298, COX6A2, REXO4, PSMC3IP, SLC1A5, SDHB, WDR4, ORC6,
ECHDC1, CD177, DPAGT1, APOBEC3A_B, WDR12, NAA15, MRPS7, EXOSC10, HIRA, DCPS, EVI2B, GALE, MYOM2, PPIE, NFX1, CYREN, ATRIP, TEX10, AIFM1, NOP2, PHF11, LSM5, ZNF512B, CCDC51, SH3YL1,
SMARCB1, KANK1, SESN1, ADGRA3, NDC1, CENPF, CDK5RAP2, MPHOSPH9, INTS15, CDC23, PPP1R12A, EBNA1BP2, ANKRD2, RBM28, SHMT1, TSSC4, KLHDC4, IARS1, AKAP8, MRPL4, POLE3, TSTD2, MRPL9, MRPL58, MFAP5,
POLR2D, BYSL, HSP90AA1, REV1, PRR16, STAG2, SRBD1, ART3, BAX, UMOD, STIL, CLPB, TNKS2, CENPU, PSMC6, QTRT1, UBAP2, ZNF282, PLEKHJ1, VCP, USP39, CCNJ, PARP1, NANS, RBM38,
TBC1D10C, TRDN, HLF, RPL39L, ZNF202, PTS, DUS1L, CKAP2, RRP1B, EXOSC9, RABGGTA, P2RX5, MCRS1, SLC4A4, APEX2, CNPY3, CLASRP, ACYP2, RBM6, DPH2, TSR1, CASC3, COQ9, MYL2, LRRC15,
ATAD2, MPDU1, SOAT2, RSL1D1, EIF4H, PRMT1, MYH7, TUBGCP5, HEATR1, EMC6, TLR3, OSGEP, NME4, LSG1, BRCC3, NOL11, UMPS, RPAP3, RGS4, FLOT2, USP13, POU2AF1, ELANE, LRP8, GUSB,
PMPCA, PSMA3, AFG2B, NCLN, ISOC1, SLC4A1AP, STAT3, OTUD4, HOXA5, PNN, GTPBP8, TRAF3, EHHADH, GREM2, SPARCL1, AFG3L2, TRAP1, NOTCH1, KAT5, DCXR, SYNCRIP, MRPL35, SLC5A3, GOSR1, RECQL4,
TACO1, NFYB, TRMO, ZC3H14, ALG9, PRMT5, ACSM2A, PRKX, RAB11FIP2, CDCA4, GNE, TARDBP, SF3A3, SF3B3, PA2G4, PSMC3, TPX2, CLDN8, RELB, INPP5F, RAD50, RABEPK, FANCG, WDR73, SLC39A1,
APPL1, DTYMK, SEC13, PTER, KRI1, NDUFB2, CIRBP, KRT13, ERC1, LINS1, HSD17B6, LOC102724594, HERC5, MMADHC, FAM169A, XPO1, CEP192, ECPAS, ERAL1, TRAF4, ZMYND11, BAZ1B, ALG5, MRPS34, MRPL3,
KIF20B, MAT2B, CCDC92, APOBEC2, SNRPG, CCT2, POLR3D, ABCF2, NUP58, PCYT2, PTH1R, CAAP1, TBC1D1, MAN2A2, CDK10, ARHGAP19, PRKRA, RIOK2, CENPO, PPIF, DDRGK1, TXLNA, PDSS1, AGPAT5, NDUFAF1,
TNIP2, HACD3, PSMD11, ESRP1, DEK, MTO1, CAND1, TATDN2, ZBTB35, NSUN5, MAN2C1, ICAM3, AP5S1, DHX58, TNFRSF17, WDR18, HAUS4, SMC1A, COX5A, PSMC1, ALDH8A1, LY6G5C, SENP6, HMGN1, DARS1,
HAUS6, CENPQ, TMEM131L, RBBP8, PMCH, RSAD2, ATAD5, NUP160, TTI2, KCTD9, ZNF692, MTIF2, HOXB7
